Gene list: BFGF-HS578T
Species: Homo sapiens
Database: Enrichr library LINCS L1000 Ligand Perturbations
Set type: genes differentially expressed after treatment with a ligand
Resource: https://clue.io/

Up-regulated or higher (155):
APLP2, AREG, ARL4C, ASPH, BBX, CCND1, CDC25A, CDC45, CDC6, CDKN1A, CENPU, CEP57, CHI3L1, CKAP4, CLGN, COL13A1, COL6A3, CSGALNACT1, CXCL8, DAB2, DDX10, DKK1, DLK1, DPYD, DSC2,
DST, DTL, DUSP4, DUSP6, DYRK3, EFHD2, EFNB2, EGR1, EGR2, EGR3, EMP1, ENC1, EREG, ETV1, ETV5, FEN1, GEM, GINS2, GOLT1B, GPER1, GPM6B, GREM1, H1-0, H2AX, HBEGF,
HMGA2, HOPX, IER3, IGHM, IGKV1-5, IGKV4-1, IL11, IL13RA2, INHBA, ITGA2, JUN, KLF10, KLHL2, KRT6B, LAMC2, LGR5, LIF, MAFF, MAN1A1, MAP3K5, MAP4K4, MET, MICAL2, MMP1, MMP12,
MT1E, NETO2, NRIP1, NRP1, NT5E, NTRK2, PCSK1, PDE4B, PDGFA, PDLIM4, PHLDA1, PHLDA2, PLA2G7, PLAT, PLAU, PLAUR, PLSCR1, PNP, POLE2, PRSS2, PRSS3, PTGS2, PTHLH, RCAN1, RECQL,
RGS4, RRM2, S100A2, SATB2, SCG5, SERPINE1, SERPINE2, SERPINI1, SFRP1, SFTPA2, SFTPB, SFTPC, SHC1, SHCBP1, SLC20A1, SLC25A14, SLC2A3, SLC39A8, SMAGP, SOX9, SPATS2L, SPHK1, SPRY2, SPRY4, SRGN,
STC1, STEAP1, STK17A, STX1A, TACSTD2, TCF4, TFPI2, TGFBI, TGFBR2, THBD, TLR4, TM4SF1, TNC, TNFRSF12A, TOMM34, TOP2A, TRIB1, TSPAN5, TUBA4A, TYMS, UBR7, USP12, VEGFA, VEGFC, XYLT1,
YRDC, ZBTB38, ZEB2, ZW10, ZWINT

Down-regulated or lower (163):
ABLIM1, ACKR3, ADGRG6, ADH1B, AKR1C3, ALDH2, ALDH3B2, ANK3, ANXA1, ANXA4, AOPEP, APOL1, ASCL1, ASNS, ASPN, ASS1, BAMBI, BEX1, BGN, BIRC2, BST2, BTN3A2, C1S, CA12, CARMIL1,
CBS, CDC25B, CDKN1B, CDKN1C, CEBPD, CFD, CHAC1, CITED2, CMAHP, CNDP2, CNPY3, COL11A1, COL1A1, COL2A1, COL5A2, CRYAB, CST3, CTH, CXCL12, CYB5A, CYTL1, DAPK1, DCN, DFFB, DMTF1,
DNAJA3, DSP, DSTN, DUSP1, EEF1A2, EFEMP1, EFHD1, ELN, FABP4, FBLN1, FBLN2, FBLN5, FKBP1B, FMO3, FNBP1, FOXF2, FTH1, FXYD3, GADD45B, GAS1, GGPS1, GLUL, GSTZ1, H2AC6, HACD1,
HACD3, HCFC1R1, HLA-B, HSD17B2, HSPA2, HTR2B, IGFBP2, ITGB1BP1, KRT13, KRT19, KRT23, KRT4, LGALS3BP, LOC100505650, LRRC1, LRRC15, LUM, LY6E, MAGED2, MAOB, MEIS1, METRN, MFAP5, MMP11, MN1,
MTUS1, MYRF, N4BP2L2, NFKBIA, NQO1, NQO2, NREP, NUPR1, NVL, OGT, OLFML3, PBX1, PDCD4, PDLIM2, PIR, PLAC8, PLEKHB1, PLPP1, PRELP, PSAT1, PTGIS, PURA, PYCARD, PYGL, RAMP1,
RARRES2, RIDA, RIPOR2, S100A4, S100P, SCD, SCGB1D2, SCGB2A1, SCGB2A2, SCP2, SCUBE2, SELL, SERPINF1, SERPING1, SORBS3, SOX4, SPINK2, SPINT2, SPON2, SREBF1, SSBP2, STAT1, SULT1A1, SYBU, TAGLN,
TBL1X, TGFB3, TM4SF4, TNFAIP2, TNS3, TPD52L1, TSC22D3, TUSC3, UBE2D2, UBQLN2, VCAM1, VTCN1, ZFAND5
